Organism: Rattus norvegicus
Source: Enrichr library TG GATES 2020
Set type: genes differentially expressed in rat or human cells and tissues after a compound
Resource: https://toxico.nibiohn.go.jp/english/

Genes (173):
Susd4, Vav2, Stard4, Cav2, Fpgs, Gsr, Ppat, Abcc3, Mtap, Gpd1l, Hnrnpa2b1, LOC102548586, Nrbp2, Pex11a, Rell1, Gstk1, Zmat1, Gpr146, Rbm39, Stip1, Fahd1, Kmt2a, Cct6a, Nr1h4, Fam89a,
Cgn, Znrf1, Psmd12, Fam193b, Sgpl1, Mettl15, Mal2, Insig2, Tsku, Veph1, Bltp1, Psma1, Ugt2b1, Stx2, Stk40, Pgpep1, Snrnp25, Palm2akap2, Rnasel, Rb1, Dnaaf9, Krt6c, Igtp, Zmynd8, Opa3,
Bloc1s2, Nox4, Ccnl2, Nr1i3, Atl2, Msmo1, Fzd4, Tom1l2, Sestd1, Asrgl1, Rt1-ec2, RGD1559600, Myo6, Hspb8, Stat1, Gch1, Abcc2, Rapgef5, Slc22a4, Mpeg1, Rsrc2, Ugt2b, Lancl1, Fastkd5, Psmd14,
Lmnb1, Arhgef19, Fitm2, Irf9, Nfx1, Parp14, Hnrnpll, Paqr9, Ms4a6a, S1pr1, Gramd2b, LOC100912093, Zfand2a, Ap3m1, Htatip2, Cavin3, Nim1k, Abcb1a, Ablim3, Ugt2b34, Tsc22d1, Prlr, Gadd45b, Abcg2, Slc35e3,
Llgl2, Abhd3, Nploc4, Cldn10, Gtpbp10, Pabpn1, Smoc1, Pdp2, Akr1c14, Tfrc, Rtp4, Aldh18a1, Psma5, Pkp2, Tex2, Sqle, Cyp3a23-3a1, P2ry2, Gpx2, Slc22a8, Paqr7, Smarca2, Herc6, Abcc6, Isg15,
Slc13a4, Psmc6, Sult2a6, C2h4orf46, Id4, Hnrnpu, Hsph1, Bbs2, Srxn1, Ppp1r15a, Akap8l, Xiap, Yars1, Dcaf17, Trim25, Rnf141, Gnpnat1, Tap1, Ifit2, Ccnd1, Cyp26a1, Mdm2, Eppk1, Stbd1, Cib2,
Il1r1, Marveld1, St6galnac4, Abcc9, Bloc1s6, Por, G0s2, Alas1, Jam2, Idi1, Hamp, Slc43a1, Psmc5, Psmb10, Arpp19, Vnn1, Opcml, Psmb8, Me1, Ccr3, Wipi2, Spag9, Vars2

Set: 6hr griseofulvin
